# CPC018 NPC 24H-methocarbamol-10.0

Organism: Homo sapiens
Source: Enrichr library LINCS L1000 Chem Pert
Set type: genes differentially expressed after treatment with a drug or compound
Resource: https://clue.io/

Up-regulated or higher (43):
OXSM, AASDHPPT, ICAM1, DCLK1, DCUN1D4, EPN1, TSPOAP1, PRKAR1B, TALDO1, GYS1, GNL3L, ARHGAP33, DPYD, BABAM2, DOCK6, DHRS2, EPM2AIP1, FSHB, FKBP14, ERG, ANGPT2, GHITM, ATP8B2, CLEC7A, APBB2,
PSMC6, DSCR4, NIPSNAP1, CPNE6, CEP83, ACTL8, ARTN, CAPNS1, BFSP2, DHRS7, FERMT2, HESX1, ALG8, IFNA2, CPS1, BEST2, TANC2, EIF5A

Down-regulated or lower (53):
- CRELD2 (CRELD disulfide isomerase 2)
- IDS (iduronate 2-sulfatase)
- CDC42 (cell division cycle 42)
- HMOX1 (heme oxygenase 1)
- WFDC8 (WAP four-disulfide core domain 8)
- NQO2 (N-ribosyldihydronicotinamide:quinone dehydrogenase 2)
- CLEC1B (C-type lectin domain family 1 member B)
- TBC1D1 (TBC1 domain family member 1)
- SPINK2 (serine peptidase inhibitor Kazal type 2)
- RPL18 (ribosomal protein L18)
- OLFML2B (olfactomedin like 2B)
- NRG1 (neuregulin 1)
- ZFAND5 (zinc finger AN1-type containing 5)
- ALDOA (aldolase, fructose-bisphosphate A)
- NUP88 (nucleoporin 88)
- CCHCR1 (coiled-coil alpha-helical rod protein 1)
- IGHMBP2 (immunoglobulin mu DNA binding protein 2)
- NPEPL1 (aminopeptidase like 1)
- CACNA1G (calcium voltage-gated channel subunit alpha1 G)
- NR4A3 (nuclear receptor subfamily 4 group A member 3)
- PGRMC1 (progesterone receptor membrane component 1)
- ATP5F1D (ATP synthase F1 subunit delta)
- ALDH9A1 (aldehyde dehydrogenase 9 family member A1)
- PLSCR2 (phospholipid scramblase 2)
- LOXL2 (lysyl oxidase like 2)
- EYA2 (EYA transcriptional coactivator and phosphatase 2)
- IQCH (IQ motif containing H)
- CXCR4 (C-X-C motif chemokine receptor 4)
- CETN3 (centrin 3)
- PRX (periaxin)
- MYCBP2 (MYC binding protein 2)
- KLK3 (kallikrein related peptidase 3)
- RREB1 (ras responsive element binding protein 1)
- FAS (Fas cell surface death receptor)
- CASP1 (caspase 1)
- IGFBP1 (insulin like growth factor binding protein 1)
- SLC29A1 (solute carrier family 29 member 1 (Augustine blood group))
- PPP1R14B (protein phosphatase 1 regulatory inhibitor subunit 14B)
- APEH (acylaminoacyl-peptide hydrolase)
- IGFBP2 (insulin like growth factor binding protein 2)
- LTBR (lymphotoxin beta receptor)
- ALDH3A1 (aldehyde dehydrogenase 3 family member A1)
- LIMCH1 (LIM and calponin homology domains 1)
- TCP11L1 (t-complex 11 like 1)
- ETS1 (ETS proto-oncogene 1, transcription factor)
- QTGAL (queuosine-tRNA galactosyltransferase)
- TXNRD1 (thioredoxin reductase 1)
- TGM2 (transglutaminase 2)
- TCFL5 (transcription factor like 5)
- RIMS2 (regulating synaptic membrane exocytosis 2)
- PTPRC (protein tyrosine phosphatase receptor type C)
- PKLR (pyruvate kinase L/R)
- SLC38A7 (solute carrier family 38 member 7)
